Perturbed factor: Cebpb (DataSet_11_020)
Species: Mus musculus
Database: KnockTF
Method: differential expression after knockdown or knockout of a transcription factor or cofactor; direction is not given

Most changed genes, in the source's order (500):
Wif1, Csn1s1, Slpi, Atp6v1c2, Melk, Ctsr, Csn2, Them5, Ckap2, Depdc1a, Dsn1, Mag, Slc5a11, Rad51, Aurkb, Stil, 5330411J11Rik, Adh7, Ndc80, Fam3b, Pcdhb19, Sprr1a, Kif22, Casp1, Reg3g,
Saa1, Arhgap11a, Tbx1, Kif18b, Spock1, Kif11, Igsf6, Saa2, Dmbt1, Rassf4, Glb1l3, Arhgap24, Gm11627, Ube2c, Fam167a, Cenph, Gsta3, Vwc2l, Tmprss11a, Spmip3, Spinkl, Cebpb, Ctsj, Muc5ac, Fkbp1b,
Zfp423, Ifi27l2a, Radil, Akr1c18, Ltbp2, Gpr65, Tbx6, Slc16a3, Zwilch, Csn1s2a, Shcbp1, Drc1, Rxfp1, Ankle1, Zfp92, Eras, Megf10, C1ql2, Timd2, Birc5, Apoc1, Rgs7, Lat, Prb1b, Myrfl,
Mki67, Tnnc2, Erbb2, Tnfaip8l1, Oprd1, 4933405D12Rik, Prl7a2, Fam222a, Gjc1, Ferd3l, Pla2g7, Ldhal6b, Ankrd37, 4931408D14Rik, Heph, 1700016H13Rik, Rmdn2, Ncapg, Tm7sf2, Bnc1, Adam8, Strc, Pcp4, 1700020L24Rik, Lce3f,
En1, F9, Cdca5, Ccdc88b, Slc6a7, 4632428C04Rik, 0610040F04Rik, Tekt1, Trim36, Slc2a13, Fam167b, Mgst2, Ssbp4, Hrh3, Pde8b, Pvalb, G6pc2, Btn1a1, Ctsq, Pmel, Depdc1b, Hoxa7, Rdh16, Kcnk4, Enkur,
Blk, Ttk, Ca6, Pilra, Fsd1, Alox8, Elmod1, Cd200r4, Tnn, Fundc2b, Glra4, Il1rn, Cdkn1c, Kprp, 4933417E11Rik, Sult1c2, Cck, Cd300lg, Tmem14a, 4930581F22Rik, Or14j9, Dlgap5, Smtnl2, 4930455H04Rik, Arg1,
Fam47c, Actrt1, Dcst1, Mcrs1, Papln, Adra1b, 4930550C14Rik, Rdh9, Chtf18, Gpr68, Zmynd12, Nxf7, Ins1, Krt77, 4930558J18Rik, Kcnj12, Rgl1, Hrh4, Cyp8b1, Fgf1, Pygl, E130018N17Rik, Ebf4, Cyp4f15, Gpr35,
Tmem204, Bhlhe41, Pcdhb12, C3, Vsig4, Hlf, D430041D05Rik, Sec16b, Slitrk6, Il22ra1, 2810021J22Rik, Gfra2, Rhbdl1, Csf3, Krtap13-22, Col6a5, Lig1, Slc35d3, Trhr2, Khdc1a, Cyp2d10, Anxa8, Ccnb1, Pgm5, 4933440M02Rik,
Crabp1, Hoxb6, Gpr3, Rtn1, Tspan18, Znrf4, 4930509E16Rik, 4933405E24Rik, Ccnb2, BC016579, Lin28a, Espl1, Sstr1, Slc7a8, AI467606, Lancl3, Esam, Tek, Fshb, Cep55, Gm6277, Gtse1, Lgi2, 4932414N04Rik, Ahrr,
Alb, Mybpc2, Cdca8, Sema3d, Foxl2os, Kif20b, 4930577N17Rik, Gcnt1, Itgb3, Ttc38, Chad, Khdrbs2, Nmur2, Ccdc85b, Golim4, Kif4, St8sia6, Hoxd8, 4930591A17Rik, Upk1a, Nalcn, Bspry, Klra17, Setmar, 1700009N14Rik,
Cdh19, Trpv1, Ccdc175, Msln, Mab21l3, Pla1a, Mon1a, Pgf, Ldhb, Bex4, Ctrb1, Sult1e1, Tlx1, Hacl1, Tshb, Fam25a, Ino80c, Snx31, Krtap5-3, Palb2, Wnt7b, C530044C16Rik, Klk11, Kifc1, Bbox1,
C130046K22Rik, Pla2g4f, Fabp5, Omd, Tdrd1, Nccrp1, AW046200, Iqcf1, Taf6, Hoxd9, Gpr84, Slfn10, Slc6a15, Pinlyp, Shisa3, Nckap5, Zc3h12d, Astn1, Ect2, Prl8a6, 2810029C07Rik, Ppp1r3b, Bfsp1, Mutyh, Cst11,
Cmya5, Rbm46, T2, Pi16, Diras2, Gpr176, Lrtm2, Ddx60, Sval1, Fbxl13, Mgam, Dbx1, Cenpe, Slc25a45, Mustn1, Omg, Dmkn, Muc1, Ankrd1, Slc26a4, Hapstr2, Aloxe3, 1810007D17Rik, Prc1, Dhh,
Cacna1c, Trpc5, Plau, Taar1, Krtap11-1, Elf5, Rab39a, 4930545H06Rik, Rag1, Saa3, Nrn1l, Kcna5, Fam228a, Prl3a1, Nfe2, Klk13, Fmod, Stac, Cxcl10, Siglece, Cd1d2, Zfp563, 1300002E11Rik, Srsf12, Serpinb11,
Psca, Arhgap20, Pi15, A830018L16Rik, Duoxa1, Mmp13, Lhfpl5, Bcl2l15, Atp1b4, Rims3, Hba-x, 4930544G11Rik, Ido1, Oit3, Eomes, Dchs1, Ifi47, Hsd3b2, Abr, Zc4h2, Arhgef11, Ckap2l, Oas1c, Vmn1r44, Cdca2,
Cyp3a11, Kcne3, Apoc4, Mmp3, Nxph3, Bnip3, 5430440P10Rik, Ddn, Zfp599, Nr2e3, Poc1a, Nsg1, Ddr2, Ermap, Zfhx4, 1700001D01Rik, Zfp575, Brca1, Prr11, Lce1d, 1810062G17Rik, Catsper3, Ptgr1, Fam246a, Fli1,
4930511A02Rik, Syngr4, Slc15a1, Mbl1, Syne3, Pepf, 1810065E05Rik, Neurl2, G0s2, Slc10a2, D4Ertd617e, Glrx, Wdr35, Rtn2, Psg28, Maob, Spata31d1d, Hpse2, Col6a2, Oxld1, Gm15708, Siglecl2, Gas2, Pcdhb7, Prune2,
Gpx5, Prm3, Alas2, Fam163a, Bub1, Cacna2d3, 9430041J12Rik, Lce1a1, Magel2, 2900092C05Rik, Fam131b, Ybx2, Prl7b1, Noxred1, Rgs13, Ret, Smc2, Lcn3, Apbb1, Olfm4, Hmcn1, Plin2, Rpe65, Abra, Cd22,
Ltf, Thsd1, Nlrx1, Upk3bl, Slc13a2, Mip, Rnft2, Spp1, Zfp606, Haus6, Zfp61, Gm19589, F7, Celf5, Ptprz1, Creb5, Slc22a29, Pth2r, Or13c7c, Chst8, Igsf21, Pou2f3, Samsn1, Serpina3m, Nts,
Timd7-ps, Krtap6-2, Serpinb9d, Il1rapl1, Uts2, Rundc3b, Ampd1, Sox21, Mkx, Slc5a1, Myf5, Atp1a4, BC048507, Gzme, Aste1, A630012P03Rik, Il6, Myog, Amph, 4931414P19Rik, Agxt2, Nutm1, Iigp1, Asic3, Recql4
